# SLC16A1

Organism: Homo sapiens
Source: Harmonizome dataset LINCS L1000 CMAP CRISPR Knockout Consensus Signatures
Set type: gene perturbation
Association: gene-gene associations by differential expression of gene A following perturbation of gene B
Measurement: gene expression by L1000 assay

solute carrier family 16 (monocarboxylate transporter), member 1. The protein encoded by this gene is a proton-linked monocarboxylate transporter that catalyzes the movement of many monocarboxylates, such as lactate and pyruvate, across the plasma membrane. Mutations in this gene are associated with erythrocyte lactate transporter defect. Alternatively spliced transcript variants have been found for this gene.[provided by RefSeq, Oct 2009] (NCBI Entrez Gene Database, 6566)

Increased expression (250):
TFPI2, POSTN, CP, ASPH, THBS2, AKR1B10, FGG, ASPN, ADH1B, ITM2A, MEN1, FGB, TPBG, STC1, LXN, BEX4, PITX1, GNAS, CD200, CPE, CCL20, SLC2A3, ARMCX2, PLN, MAGEH1,
SERPINB1, SCG5, FGF13, TSPAN7, NELL1, SNCA, CFI, IFI16, HOXB2, GYPC, HPRT1, NNT, CFB, SST, CSNK1E, CCNB1IP1, SPRY1, PDGFD, DEFB1, CHGB, LPAR6, CGRRF1, MXRA5, CD99, PON3,
FGA, RCAN2, PECR, COL6A2, C3, FXYD5, SELENOP, MAN2A1, AREG, IL33, CXCL12, SKAP2, CHRDL1, RGS5, STOM, RBM47, LGALS3BP, F2RL1, PRKCB, TMEM135, AP1S2, EREG, COL6A3, YWHAB, TIMM9,
CCNG1, H1-10, CDH1, NPY1R, EDNRB, CD74, IARS2, TFPI, CEACAM6, ACTG2, MPZL2, CRABP2, PTPRM, NHS, HACD1, CHEK2, TNNT1, APOB, ADORA2B, ACOX2, PHLDA1, COG7, ARMCX1, MFAP5, F13A1,
GPC3, SRPX, TMEM230, RAB27A, HNMT, ST6GAL1, F2R, PLAT, LTF, FHL1, MMD, PLCB1, VEGFC, MICAL1, LRRFIP1, UCP2, GSDME, DUSP1, LEF1, MPPED2, ELL2, FLT1, ST3GAL6, SGCE, TOMM20,
ABCG2, GIMAP6, ITIH2, SLC35G2, ENPEP, SERPINB9, BEX3, TSPAN31, EHBP1, PLP1, GPX3, B3GNT2, RAB38, SORBS1, G0S2, AKAP12, ARG2, IQGAP2, AHSG, AKT3, PCLAF, C7, MAGT1, EPAS1, CPNE1,
IPO5, PLIN3, SLC19A2, C1orf54, HAUS4, ANPEP, STMN2, SERPINB8, CNTN1, ZNF91, KYNU, GCH1, APOA2, CCNC, CAB39, CA2, GPSM3, TGFB1, PTPRG, LY96, FDX1, MAPK13, ADAT1, CPM, MLLT11,
SCAND1, SNAI2, ANG, MDFIC, CNIH1, CTSC, NDUFC1, TMEM255A, LDB2, MS4A4A, TSPAN8, SLC37A4, EFNA5, MAFF, SELENOT, SUCLG2, COMMD10, NIT1, KCTD12, SLC16A2, OSMR, SLC2A10, UPP1, METRN, PYCARD,
RBM3, MT1F, EFNB3, RPL26L1, COL1A2, NDUFS4, CCL4, ECM1, NSG1, SRPX2, TRAF3IP2, WIPF2, ITGA4, WFDC2, RGS4, TCEAL2, GRB14, EXT1, MAP3K7CL, LAMA4, AKR1C2, APOA1, CD59, CEACAM1, SLC35E3,
SEZ6L2, GPR183, MS4A6A, FOSL2, HP, PIGP, EGR2, ADH1C, EMCN, SCNN1A, TYMS, FCGBP, POLDIP2, ISL1, GSAP, TBXA2R, MAN1A1, LITAF, NDN, ZNF281, COL6A1, ARPC5, OSTM1, ADD3, SERPINA1

Decreased expression (248):
MAP7, GAPDH, ASS1, TPSAB1, H2BC12, PROM1, DDAH1, AKR7A2, H2AC6, TRIM29, IGFBP2, TTC39A, PLAAT3, HOXC6, KAZN, DACH1, SLC12A2, KRT7, TRAPPC3, NOTCH2, MAOB, ATF5, H2BC5, SCGB2A2, NPR3,
CPA3, AGO3, LIMCH1, COL2A1, KLK10, CLU, SNX11, NFAT5, UBR4, NFATC3, AKR7A3, GSTM3, KIF20A, SLC26A2, CASP2, HOXC10, DNAJA3, TXLNA, CXCL13, JADE3, KRT14, HSPA1A, CHKB, RABGAP1L, NFIB,
PTGES, FGFR1, BIRC2, ELF5, PLA2G7, CREBBP, ADCY9, PMP22, EFHD1, USP48, TIMM22, FTH1, CDKN1B, CGA, SPOCK1, COL9A3, TSC22D1, AK1, TFF3, DHCR24, ZBTB20, SRGAP3, SRSF11, NLRP2, MMP12,
CCL18, SOX9, UPF3B, SYNE2, SLC27A2, FASTKD5, CACNA1D, FCGR3B, NUP58, NBPF10, MAGEB2, LRP4, KLK11, INTS6, CIAO3, PSPC1, PABPC4, PPP3CA, AUTS2, PRKCZ, CDC7, GUSB, ABLIM1, GATA2, CLIC3,
KRT23, PAPSS1, MEX3D, RHOBTB3, SERTAD2, MFHAS1, PTN, EXOSC10, SEMA5A, RXRA, KRT5, CST6, MYCL, MYBL1, EIF5A, AQP1, SAP18, LMNB1, RSRP1, FLRT3, H2BC9, UBAP2, ATXN3, GOLIM4, NADK,
NXF3, ZW10, BAG3, NPRL2, CHI3L1, DNAJB2, MICU2, SLC35D1, TSLIG3A, BAMBI, EXPH5, PRRC1, TOB1, UTP14A, NEBL, PRPF4, DPH2, PRSS21, VPS72, FUCA1, PXDC1, CSRP3, MAST2, NARF, PELI1,
KDM5A, SIDT2, E2F2, NTRK2, NVL, ZNF185, CTBP2, NAXD, TENT5A, NOSIP, MYB, NEDD4, CCNF, ALDH4A1, KEAP1, NUP85, SFN, RBM15, ABHD2, CBFA2T3, CDK11A, ATP11B, PRG2, MID1, SIGLEC15,
RHOB, BAG1, KMT5B, MFAP3L, PGD, NKX3-1, ZNF124, RABEP2, NCDN, SLC35E2B, IFI6, TXNIP, KCTD5, IL33R, MEPCE, SIM2, APOD, LUC7L3, NR2F6, SFTPD, CBX1, ASRGL1, PSMB7, NINJ2, RBM12B,
IFIT2, HDC, CCDC92, GLB1L2, SDC3, DLX2, HELLS, APLP2, PPIH, CD9, FRAT2, ALOX5, RFC5, VCAM1, COL9A2, CROCCP2, CDK8, PRP4K, SOSTDC1, SERPINB5, SERHL2, ABCA3, GOLGA1, S100A2, LANCL2,
GNL2, SAFB2, BAZ1B, COMMD3, SLTM, NXN, KLF5, ECPAS, MAN2A2, DEGS1, ZSCAN16, DVL1, TEX30, DLX5, BMP7, BBX, CKAP2, IRF7, HMOX1, FBXO28, APBB2, BTG1, DMTF1

Link: https://ncbi.nlm.nih.gov/gene/6566
